Perturbed factor: MEIS2 (DataSet_02_30)
Species: Homo sapiens
Database: KnockTF
Method: differential expression after knockdown or knockout of a transcription factor or cofactor; direction is not given

Most changed genes, in the source's order (500):
CHRNA3 PARVG LOC643733 EGFR FAT3 PAWR ZNF462 ATP6V1G2 CDH8 SLC47A1 GRIK3 SIDT1 DPYSL5 LILRB4 ADAM12 ALDH7A1 B3GAT1 DOCK1 LAMA2 CHIT1 SRL MOG PSD3 SGCE ADAMTS18
ESR1 FLI1 CD300LG HUNK RDH8 CYP4X1 DCLK1 PADI1 FAM153CP TNC CHRFAM7A SCNN1B ADA2 GCNT1 OR11A1 KCNQ2 SCN7A SORBS2 DPP6 DBIL5P2 DDX25 FOLH1 SCHIP1 LOC388942 MTUS1
SLC34A1 NRSN1 SEMA3D COL16A1 GRIA2 CDH6 OR4D9 MRO AQP2 CDYL2 KLK5 KCNJ10 TBC1D26 COL5A3 BMP7 FREM2 BNC2 RIMKLA LRRTM2 FAM20C LILRB1 SULF1 LOC100130950 ADCY2 C1orf21
CACNA1D CXCR1 CCDC190 FHL1 PMEPA1 KRT78 MEGF11 NUAK1 TTLL6 ZHX2 NRXN1 LCN12 SPON1 LOC100129935 AMOT ASB2 PDE6A EPHA1 PART1 ATP6V0A4 VSTM2L SCN1A MATN3 ISM2 SP7
HS3ST4 CD6 NOS1 B4GALT6 KCNH1 C9 RAPGEF4 TTC16 MYO7B ABCA4 RBP3 MGLL ENPP2 BOLL CYP8B1 PLXNA4 ZFP28 RAET1K ADCY10 NEURL3 CALCRL IMPG1 PAPPA2 ANGPTL2 TMEM132B
TDRD10 CD34 PODN KCNMB2 ABCG2 IL1RN SLC5A11 DIPK2B LIMS3 TIAM1 TRIM31 CRYBA2 CCN6 OPN1SW CCL25 PRG3 KCNQ5 LOC339803 GJC1 C16orf89 PCYT1B CAMK1G GRAMD1B ZNF423 TFPI2
ACSS3 LPAR6 CHRNB3 ALOX15 KCNH6 ALOXE3 LOC284632 CCL3L3 FAM151A GBP1 SYN2 LOC100289650 NMNAT2 SOX7 ADAM32 C10orf105 TMEM174 GJA5 SLC4A9 MPPED2 LCT CRHR1 LGI2 FCRL3 INAVA
BMPER NSG2 DNAH2 INMT ABCG4 IRX4 KLK3 SERPINC1 ACOX2 MBP OR4D11 NR5A2 PTPRD DAB2IP CGNL1 PRDM16 UNC80 L3MBTL4 MOBP WDR87 GRM7 AP1M2 PDE10A KCNIP3 GARIN3
FCAMR SPSB4 CRIP3 FABP6 FRY CMKLR2 SPDYA SELENOV PSG4 SCN3B CES1 ALDH8A1 LENEP HSBP1L1 PRDM6 PTK6 FERMT1 TEKT3 LRRN4 STEAP4 SLC24A4 IRF8 ABCA9 NLRP3 C1orf115
DRGX SOX11 RGS6 PRELP EMX2OS KLK9 PTPN13 GPC5 MYO3A IDO2 PLCB4 TUBA3E EPB41L4A TFF3 ADAM18 LOC100128164 WFIKKN2 DDX43 HAVCR2 ZNF382 FAM110B SHE ALDH1A3 OR10J3 C20orf173
CAPN11 SPRR3 SPATA21 KIR3DX1 ITIH3 CATSPERB SHROOM4 ITPRID1 RASAL3 DSP FAM149A GNAT2 DBIL5P NHSL1 PJVK RPLP0P2 BARX2 SLC4A4 NOX4 SRPX2 EFEMP1 TNR MUC5B DNAI7 MYO5C
HNF1A B3GALT2 NTNG1 LRRC15 FAM170B POTEC MUC6 ZBTB20 CHI3L2 HAVCR1 C4BPB DPEP1 CCDC70 SMO LRP2 LY9 CBLIF ROBO4 C2orf78 CYP11A1 ANK2 ITK DMP1 PLAAT5 PYGO1
GPR19 EPHA8 ZNF750 PRICKLE2 DACT1 MAF IGSF22 OR6S1 TMEM121B MS4A7 CD96 ANKRD20A4P FGF12 SLIT2 PDCL2 LINC02915 STYXL2 ABCC2 ARID3C FAM153A ADCYAP1 SYCP3 SPEM2 DYNC2H1 DIO2
ATP1A2 ATP2B3 PKD2L2 POU4F3 MMP9 GABRA4 DPYSL3 CSMD2 SOX9 ATP13A4 HMGA2 CACNA2D1 CDH12 SH3RF1 WNT4 GDNF OR2AG1 ZNF540 MAGEB16 PAX5 ZNF471 SLC35F1 ZNF860 ANKRD36BP2 LOC284798
ACTN3 LY96 N4BP2L1 RFPL4A TAFA3 LPA WNT6 MED12L PRPS1L1 PLA2G2D SLC6A20 RIPOR2 PM20D1 NKAIN1 MYO10 KIF6 MATN2 CPA4 EPN3 NALCN SLC6A4 SPP1 AUTS2 LAIR1 PCBP3
RUFY4 KLKP1 HLA-L NR2F1 NLRP7 DNAH9 PSG2 GADD45B FLJ21408 CTTNBP2 GGTLC2 EPHA2 POU5F1 EML5 CNGB1 WFDC1 LHX2 HTR3E UBL4B OR2Z1 CDKL1 USH2A ADAM28 SLC9A7 CACNG4
SYDE1 LRRC38 COL25A1 CSH2 LINC02389 HRH2 WFDC3 SPATA12 RBMS3 PLA2R1 SNHG28 MMP28 TMEM119 GRHL3 GLOD5 KRT19P2 CFTR PSG8 CLCA2 KRT77 GRM4 DOCK5 AZGP1 TMEM130 DNAI2
NOG ACSM2A OR4N3P LINC03040 JAG1 TRIM61 SAMD5 MS4A4A JCHAIN GARIN1B AGXT SHISAL2A ARHGAP10 BANF2 EMBP1 LILRP2 RAB36 GRM8 KIAA1671 MYOC RASGRF1 TGFB2 RIMS4 RBM24 BCHE
POMC GNLY OGFRL1 CD244 HOXC11 HSPA2 FBP2 KLRD1 DSG3 PAQR5 THSD7B CORIN ADAMTS16 ANKRD31 CYP39A1 FNDC1 PCDH19 RAPSN ONECUT1 C8orf74 STOX2 RPP38-DT FCRL6 B3GALT5 KRT73
JAKMIP3 CRYBA4 FLJ45079 SALL3 MGAM TBC1D3B LDB3 PDZD2 TNFSF12-TNFSF13 SEZ6 ROBO1 ELN GPX7 MFSD2A TMEM151B ODF4 IBSP LIM2 MDFI TAS2R38 RNF126P1 VWA5B2 KCNE1 LINC02909 CPVL
